Organism: Homo sapiens
Source: Enrichr library LINCS L1000 Chem Pert
Set type: genes differentially expressed after treatment with a drug or compound
Resource: https://clue.io/

Up-regulated or higher (5):
LIMCH1 H2BC8 CDKN2D AKT1 BATF

Down-regulated or lower (1):
- OXCT1 (3-oxoacid CoA-transferase 1)

Set: CPC004 VCAP 24H-duloxetine hydrochloride-10.0
